Organism: Homo sapiens
Source: Enrichr library LINCS L1000 Chem Pert
Set type: genes differentially expressed after treatment with a drug or compound
Resource: https://clue.io/

Up-regulated or higher (53):
ACLY, ACOT9, ACSBG1, ADCK2, AGO2, ALDH3A2, AMT, AMZ2, ANK2, ANXA11, AOX1, APBB2, AQP1, AQP8, AQP9, ARHGAP22, ATG12, ATP2A3, BAD, BDH2, BICD2, BLNK, BLOC1S1, C6orf62, CAPG,
CENPS, CLIP1, DHRS2, ENDOU, ESR1, FANCI, FGA, FUBP1, GPRASP3, H2AC11, HESX1, KIF1B, KIF5C, KRT4, LDLRAP1, MELK, NPRL3, NRG1, OAS1, P2RY13, PRPF18, PTK2B, RAB11FIP2, RRAGA, RRP1B,
SLC27A3, SOS2, VPS26C

Down-regulated or lower (61):
FUT1 EXOSC4 RAE1 LAMB4 APOOL HLA-DMA KLHL26 GNA11 ALDH9A1 CLEC1B DECR1 EP300 HNF4A PKLR CARD10 TMEM106C HNRNPF FPGS RAP1GAP IGHM SYNRG LINC00115 PDE4DIP REEP4 SNX11
CRELD1 NALF2 NUDT7 DYNC1LI2 RAP2A CD163 JUN SLC26A1 CD81 ANKRD12 CREBL2 CASKIN2 COPS8 LINC01565 JAK2 HBS1L RREB1 HOXC10 TOMM70 CHRNG ADAMTS7 HLTF ACOX3 MTMR8 DNAJC6
TMT1A CDH3 IMPDH1 RAB5C ALDOA OPRM1 TBC1D1 ACAA2 HLF ARHGEF2 COPS7B

Set: CPC006 MDST8 6H-quinine hemisulfate salt monohydrate-10.0
